# Differentially Expressed Genes In Cerebellum Of 2 Mon HD Q175 Mice Vs Q20 GSE73468

Organism: Homo sapiens
Source: Enrichr library HDSigDB Human 2021
Set type: gene signatures collected for Huntington's disease research
Resource: https://www.hdinhd.org/

Genes (14):
IL20RB, ETNPPL, SNCA, MAGEE1, CALY, IGFBP5, MCAM, PHLDA1, HTT, PDE3A, CA9, MYO15A, CASP3, CD70

Study: GSE73468
